Nafamostat (mesylate)_H4
Homo sapiens, Harmonizome dataset Tahoe Therapeutics Tahoe 100M Perturbation Atlas

Nafamostat (mesylate) perturbation in H4 cell line (Tahoe Therapeutics)

Set type: drug perturbation
Association: gene-drug perturbation associations by differential expression of gene following drug perturbation
Measurement: gene expression by RNA-seq

Increased expression (100):
- TMSB10 (thymosin beta 10)
- VIM (vimentin)
- EIF1 (eukaryotic translation initiation factor 1)
- HSP90AB1 (heat shock protein 90 alpha family class B member 1)
- FTL (ferritin light chain)
- RPL4 (ribosomal protein L4)
- GARS1 (glycyl-tRNA synthetase 1)
- RPL35A (ribosomal protein L35a)
- EGR1 (early growth response 1)
- AKAP12 (A-kinase anchoring protein 12)
- CALR (calreticulin)
- SBF2 (SET binding factor 2)
- PTMA (prothymosin alpha)
- VCL (vinculin)
- AKAP9 (A-kinase anchoring protein 9)
- PRRC2C (proline rich coiled-coil 2C)
- PABPC1 (poly(A) binding protein cytoplasmic 1)
- RPLP2 (ribosomal protein lateral stalk subunit P2)
- RPL37A (ribosomal protein L37a)
- TAX1BP1 (Tax1 binding protein 1)
- RPL9 (ribosomal protein L9)
- MAP1B (microtubule associated protein 1B)
- TUBB (tubulin beta class I)
- RPS19 (ribosomal protein S19)
- ENO1 (enolase 1)
- TPI1 (triosephosphate isomerase 1)
- EEF2 (eukaryotic translation elongation factor 2)
- RPL23 (ribosomal protein L23)
- VMP1 (vacuole membrane protein 1)
- MDM2 (MDM2 proto-oncogene)
- NFE2L2 (NFE2 like bZIP transcription factor 2)
- TFPI (tissue factor pathway inhibitor)
- RPS8 (ribosomal protein S8)
- RPL5 (ribosomal protein L5)
- ARIH1 (ariadne RBR E3 ubiquitin protein ligase 1)
- RPS12 (ribosomal protein S12)
- SLC7A5 (solute carrier family 7 member 5)
- OGA (O-GlcNAcase)
- RBM39 (RNA binding motif protein 39)
- ACTN1 (actinin alpha 1)
- VPS13B (vacuolar protein sorting 13 homolog B)
- RBM25 (RNA binding motif protein 25)
- SCFD1 (sec1 family domain containing 1)
- RPS6 (ribosomal protein S6)
- FNIP1 (folliculin interacting protein 1)
- HUWE1 (HECT, UBA and WWE domain containing E3 ubiquitin protein ligase 1)
- ANKRD11 (ankyrin repeat domain 11)
- SRRM2 (serine/arginine repetitive matrix 2)
- MBD5 (methyl-CpG binding domain protein 5)
- SRSF11 (serine and arginine rich splicing factor 11)
- N4BP2L2 (NEDD4 binding protein 2 like 2)
- RPL12 (ribosomal protein L12)
- RACK1 (receptor for activated C kinase 1)
- RPL26 (ribosomal protein L26)
- NUCKS1 (nuclear casein kinase and cyclin dependent kinase substrate 1)
- SMG1 (SMG1 nonsense mediated mRNA decay associated PI3K related kinase)
- MAGED1 (MAGE family member D1)
- TTC17 (tetratricopeptide repeat domain 17)
- DGKD (diacylglycerol kinase delta)
- TM9SF3 (transmembrane 9 superfamily member 3)
- ACBD3 (acyl-CoA binding domain containing 3)
- SLC1A5 (solute carrier family 1 member 5)
- ZFC3H1 (zinc finger C3H1-type containing)
- RPL17-C18orf32 (RPL17-C18orf32 readthrough)
- RPL18 (ribosomal protein L18)
- SLC16A3 (solute carrier family 16 member 3)
- NQO1 (NAD(P)H quinone dehydrogenase 1)
- ENO2 (enolase 2)
- DIAPH3 (diaphanous related formin 3)
- KDM5A (lysine demethylase 5A)
- USP9X (ubiquitin specific peptidase 9 X-linked)
- RPLP1 (ribosomal protein lateral stalk subunit P1)
- RPL7A (ribosomal protein L7a)
- EEF1G (eukaryotic translation elongation factor 1 gamma)
- PDLIM5 (PDZ and LIM domain 5)
- PRRC2B (proline rich coiled-coil 2B)
- TNRC18 (trinucleotide repeat containing 18)
- TMSB4X (thymosin beta 4 X-linked)
- HDLBP (high density lipoprotein binding protein)
- SEM1 (SEM1 26S proteasome subunit)
- FTH1 (ferritin heavy chain 1)
- HNRNPA1 (heterogeneous nuclear ribonucleoprotein A1)
- SHC1 (SHC adaptor protein 1)
- S100A6 (S100 calcium binding protein A6)
- BBS9 (Bardet-Biedl syndrome 9)
- ITGA3 (integrin subunit alpha 3)
- LMNA (lamin A/C)
- LOC112694756 (uncharaterized LOC112694756)
- YES1 (YES proto-oncogene 1, Src family tyrosine kinase)
- SMC5 (structural maintenance of chromosomes 5)
- RPS2 (ribosomal protein S2)
- INHBA (inhibin subunit beta A)
- ALCAM (activated leukocyte cell adhesion molecule)
- ASCC3 (activating signal cointegrator 1 complex subunit 3)
- ANKRD17 (ankyrin repeat domain 17)
- GOLGB1 (golgin B1)
- NFE2L1 (NFE2 like bZIP transcription factor 1)
- SON (SON DNA and RNA binding protein)
- EFNA5 (ephrin A5)
- ZSWIM6 (zinc finger SWIM-type containing 6)

Decreased expression (100):
- IGFBP3 (insulin like growth factor binding protein 3)
- COL6A3 (collagen type VI alpha 3 chain)
- FN1 (fibronectin 1)
- NALF1 (NALCN channel auxiliary factor 1)
- ZC3HAV1 (zinc finger CCCH-type containing, antiviral 1)
- GRB10 (growth factor receptor bound protein 10)
- SEMA5A (semaphorin 5A)
- PLOD2 (procollagen-lysine,2-oxoglutarate 5-dioxygenase 2)
- HSPA5 (heat shock protein family A (Hsp70) member 5)
- HSP90B1 (heat shock protein 90 beta family member 1)
- GAPDH (glyceraldehyde-3-phosphate dehydrogenase)
- TRIO (trio Rho guanine nucleotide exchange factor)
- DTNA (dystrobrevin alpha)
- ITGA2 (integrin subunit alpha 2)
- PDIA3 (protein disulfide isomerase family A member 3)
- HS6ST3 (heparan sulfate 6-O-sulfotransferase 3)
- HLA-B (major histocompatibility complex, class I, B)
- NAV3 (neuron navigator 3)
- ASPH (aspartate beta-hydroxylase)
- APP (amyloid beta precursor protein)
- CALU (calumenin)
- SEMA3A (semaphorin 3A)
- EXT1 (exostosin glycosyltransferase 1)
- NDRG1 (N-myc downstream regulated 1)
- ANTXR2 (ANTXR cell adhesion molecule 2)
- BACE2 (beta-secretase 2)
- CLMP (CXADR like cell adhesion molecule)
- HNRNPA2B1 (heterogeneous nuclear ribonucleoprotein A2/B1)
- STC1 (stanniocalcin 1)
- P4HA1 (prolyl 4-hydroxylase subunit alpha 1)
- TENM3 (teneurin transmembrane protein 3)
- TNS3 (tensin 3)
- NAMPT (nicotinamide phosphoribosyltransferase)
- CANX (calnexin)
- TEAD1 (TEA domain transcription factor 1)
- NRXN3 (neurexin 3)
- SLC7A11 (solute carrier family 7 member 11)
- KYNU (kynureninase)
- RIGI (RNA sensor RIG-I)
- NAV1 (neuron navigator 1)
- COL5A1 (collagen type V alpha 1 chain)
- IQCJ-SCHIP1 (IQCJ-SCHIP1 readthrough)
- P4HA2 (prolyl 4-hydroxylase subunit alpha 2)
- PARP14 (poly(ADP-ribose) polymerase family member 14)
- MYLK (myosin light chain kinase)
- IGF2BP3 (insulin like growth factor 2 mRNA binding protein 3)
- DMD (dystrophin)
- SMAD3 (SMAD family member 3)
- TMEM165 (transmembrane protein 165)
- DDX60 (DExD/H-box helicase 60)
- EGFR (epidermal growth factor receptor)
- AHNAK (AHNAK nucleoprotein)
- LOXL2 (lysyl oxidase like 2)
- PTK2 (protein tyrosine kinase 2)
- SPATS2L (spermatogenesis associated serine rich 2 like)
- NPAS2 (neuronal PAS domain protein 2)
- RUNX1 (RUNX family transcription factor 1)
- BNIP3L (BCL2 interacting protein 3 like)
- PTGS2 (prostaglandin-endoperoxide synthase 2)
- MAST4 (microtubule associated serine/threonine kinase family member 4)
- IFIT3 (interferon induced protein with tetratricopeptide repeats 3)
- IGF2 (insulin like growth factor 2)
- MAP4 (microtubule associated protein 4)
- RPS6KC1 (ribosomal protein S6 kinase C1)
- COL5A2 (collagen type V alpha 2 chain)
- VEGFA (vascular endothelial growth factor A)
- IGFBP5 (insulin like growth factor binding protein 5)
- KDM3A (lysine demethylase 3A)
- AFAP1 (actin filament associated protein 1)
- PXDN (peroxidasin)
- PGK1 (phosphoglycerate kinase 1)
- LMAN1 (lectin, mannose binding 1)
- ZBTB1 (zinc finger and BTB domain containing 1)
- PTPN13 (protein tyrosine phosphatase non-receptor type 13)
- MYCBP2 (MYC binding protein 2)
- DDX17 (DEAD-box helicase 17)
- UBE2H (ubiquitin conjugating enzyme E2 H)
- RERE (arginine-glutamic acid dipeptide repeats)
- TGFBI (transforming growth factor beta induced)
- TBL1XR1 (TBL1X/Y related 1)
- SCMH1 (Scm polycomb group protein homolog 1)
- PLEC (plectin)
- PRKCE (protein kinase C epsilon)
- MYO10 (myosin X)
- HLCS (holocarboxylase synthetase)
- KIF13A (kinesin family member 13A)
- ARRDC3 (arrestin domain containing 3)
- MT2A (metallothionein 2A)
- SDK1 (sidekick cell adhesion molecule 1)
- VEGFC (vascular endothelial growth factor C)
- FSTL1 (follistatin like 1)
- COL8A1 (collagen type VIII alpha 1 chain)
- AKT3 (AKT serine/threonine kinase 3)
- CAPN2 (calpain 2)
- AUTS2 (activator of transcription and developmental regulator AUTS2)
- PFKFB4 (6-phosphofructo-2-kinase/fructose-2,6-biphosphatase 4)
- GNB4 (G protein subunit beta 4)
- UBE2K (ubiquitin conjugating enzyme E2 K)
- SAMD4A (sterile alpha motif domain containing 4A)
- SOX5 (SRY-box transcription factor 5)
